Organism: Homo sapiens
Source: Harmonizome dataset NIBR DRUG-seq U2OS MoA Box Gene Expression Profiles
Set type: drug perturbation
Association: gene-drug perturbation associations by differential expression of gene following drug perturbation
Measurement: gene expression by RNA-seq

Increased expression (1):
ELOB

Set: AD-91-FZ23_0.1uM
Dose=0.1uM, Piracetam, AMPA Receptor Postiive Allosteric Modulators;Nootropic targeting GRIA1, GRIA2, GRIA3, GRIA4 (Novartis, 4843)
Link: https://pubchem.ncbi.nlm.nih.gov/compound/4843
